CPC006 RKO 6H-yk 4-279-10.0
Homo sapiens, Enrichr library LINCS L1000 Chem Pert

Set type: genes differentially expressed after treatment with a drug or compound
Resource: https://clue.io/

Up-regulated or higher (95):
AAMDC, ACAA2, ACO2, ACOX1, ALDH7A1, ALOX5AP, ANK2, ARL3, ATP6V0E1, BAD, BIN1, BMP3, BTD, CCDC86, CDC42EP4, CDO1, CEP85, CILP, CLEC16A, COL4A3, COMMD8, COPS7B, COPS8, COPZ1, COX7A2,
CSK, CYP2R1, DR1, DTNA, DUSP6, FBXO9, GFUS, GNAT1, GOSR2, H2BC8, HAVCR1, HMOX1, HTR3A, HTR5A, HUNK, HUS1, IGHM, INF2, ING1, INHBE, INPP5D, IPO9, ISYNA1, KCNK5, KDM5B,
KDR, KEL, KLF9, L1CAM, LEPR, LHX1, LOC100508797, LPCAT4, MAP2K2, MAP3K7, MAPRE3, MEIS3P1, MTCL1, MTERF3, MTMR7, MVB12B, NBR1, NCR3, NMT1, NRF1, NRG1, OGFOD1, OGFRL1, PIGH, PIP4K2C,
PLPBP, PRPF4, PSMD10, RAB11FIP2, RAB27A, SERPINA6, SLC27A3, TAFAZZIN, TCF7, TFDP2, TICAM1, UBOX5, VPS26C, ZNF132, ZNF821, ZNF83, ZNF839, ZNF93, ZNRF4, ZRSR2

Down-regulated or lower (63):
- ADCK2 (aarF domain containing kinase 2)
- ADGRE5 (adhesion G protein-coupled receptor E5)
- AGL (amylo-alpha-1,6-glucosidase and 4-alpha-glucanotransferase)
- AP1M2 (adaptor related protein complex 1 subunit mu 2)
- APOBR (apolipoprotein B receptor)
- APOC4 (apolipoprotein C4)
- ASGR2 (asialoglycoprotein receptor 2)
- ASMTL-AS1 (ASMTL antisense RNA 1)
- BCL2 (BCL2 apoptosis regulator)
- BMP2K (BMP2 inducible kinase)
- BRCA2 (BRCA2 DNA repair associated)
- CAPN9 (calpain 9)
- CARTPT (CART prepropeptide)
- CCL22 (C-C motif chemokine ligand 22)
- CDC25B (cell division cycle 25B)
- CDC40 (cell division cycle 40)
- CDK5R1 (cyclin dependent kinase 5 regulatory subunit 1)
- CDK7 (cyclin dependent kinase 7)
- CIB2 (calcium and integrin binding family member 2)
- CLEC4M (C-type lectin domain family 4 member M)
- CLPTM1 (CLPTM1 regulator of GABA type A receptor forward trafficking)
- CNOT6 (CCR4-NOT transcription complex subunit 6)
- COL11A2 (collagen type XI alpha 2 chain)
- COLGALT2 (collagen beta(1-O)galactosyltransferase 2)
- CORO1A (coronin 1A)
- CPA2 (carboxypeptidase A2)
- CREM (cAMP responsive element modulator)
- CTAGE11P (CTAGE family member 11, pseudogene)
- CYLD (CYLD lysine 63 deubiquitinase)
- CYP3A43 (cytochrome P450 family 3 subfamily A member 43)
- DCAF16 (DDB1 and CUL4 associated factor 16)
- DLK2 (delta like non-canonical Notch ligand 2)
- DNAJC22 (DnaJ heat shock protein family (Hsp40) member C22)
- DPY19L2P2 (DPY19L2 pseudogene 2)
- EAF2 (ELL associated factor 2)
- EEF1D (eukaryotic translation elongation factor 1 delta)
- EHD3 (EH domain containing 3)
- EIF4EBP1 (eukaryotic translation initiation factor 4E binding protein 1)
- EPHA3 (EPH receptor A3)
- ESR1 (estrogen receptor 1)
- FBXO38 (F-box protein 38)
- GOLPH3L (golgi phosphoprotein 3 like)
- GPATCH8 (G-patch domain containing 8)
- HIGD1A (HIG1 hypoxia inducible domain family member 1A)
- HLA-DRA (major histocompatibility complex, class II, DR alpha)
- HLF (HLF transcription factor, PAR bZIP family member)
- HLTF (helicase like transcription factor)
- HTRA1 (HtrA serine peptidase 1)
- IDS (iduronate 2-sulfatase)
- IGHM (immunoglobulin heavy constant mu)
- KNOP1 (lysine rich nucleolar protein 1)
- LARP1 (La ribonucleoprotein 1, translational regulator)
- LRP10 (LDL receptor related protein 10)
- MAP7 (microtubule associated protein 7)
- MTHFD2 (methylenetetrahydrofolate dehydrogenase (NADP+ dependent) 2, methenyltetrahydrofolate cyclohydrolase)
- NCK2 (NCK adaptor protein 2)
- PPP1CC (protein phosphatase 1 catalytic subunit gamma)
- RECK (reversion inducing cysteine rich protein with kazal motifs)
- STX1A (syntaxin 1A)
- TBC1D31 (TBC1 domain family member 31)
- WDR26 (WD repeat domain 26)
- YME1L1 (YME1 like 1 ATPase)
- ZNF586 (zinc finger protein 586)
